Perturbed factor: POU2AF1 (DataSet_03_434)
Organism: Homo sapiens
Source: KnockTF
Method: differential expression after knockdown or knockout of a transcription factor or cofactor; direction is not given

Most changed genes, in the source's order (500):
BMPR1B, PTGER4, EBI3, RPPH1, TNFAIP2, CACNA1I, ICAM4, NACAD, LSAMP, ZNF890P, PITPNM2, GPRC5A, RMRP, TRPM3, VWA5B2, ZNF469, FUT7, PCYT1B, RGMA, CSPG4, S1PR1, DLX2, REEP1, KRT81, PLXDC2,
IGDCC3, TMEM200B, NPR3, GPR85, DOC2B, MXRA8, SLED1, TMOD2, SLC12A7, CCL3L3, ARAP3, ARHGEF38, CDC42EP4, GABBR2, AFAP1, ARHGAP6, FAM177B, DIO3, SIGLEC15, TRPV3, DNAH7, VSIG1, TMEM98, KCNS3, COL13A1,
TGFBI, COMP, LINGO1, UNC5B, HPSE2, PSD3, GRIK1-AS1, IMPACT, RBFOX3, HNF4A, ZPLD1, C1QTNF2, PCSK9, LAMA2, CDC42BPA, PTPN5, CD9, EFNA2, POU3F1, ZC3H6, LHFPL5, DHRS9, STX11, OR1A1, PLXNA4,
MAFA, VIPR2, IGLL1, SH3RF2, STMN4, CPA5, BMP4, ALPL, AGT, CTLA4, PDGFRA, DSPP, LRP3, PRODH, PLA2G3, SLC36A2, DNAH2, CCDC141, PRSS2, DSG3, TMPRSS2, SNORA71D, PLCH1, AGRP, DKK3,
KIF26A, TC2N, IGSF10, RGSL1, RASD1, IYD, PTH2, RNF183, HSPB2, C3AR1, SOX9, COL5A3, RNF217, ROPN1, TPD52L1, FBN3, SERPINF1, GPR61, TUSC3, PRSS55, SPATA31H1, SPDYE6, CYP2C8, PTPN14, CLEC18C,
PCDHB2, NTRK2, RIN3, GCK, HRNR, PTPRD, GGN, TLR6, SFTPA1, HSPA6, VPREB1, CDH8, MYH7B, GLDC, SH3TC2, HR, RASSF9, WDFY3, RADIL, SNRPN, APBA1, CCL4, DYSF, FLG2, ATP1A2,
LGR6, EGR4, ENAM, ANXA3, CDC20B, ANKRD29, DSC2, SNCA, KCNT1, KCNQ2, CTRB2, TTR, SYNC, COL18A1, POU2AF1, GRB10, AZGP1P1, EGR1, PTGIS, CLIC3, PHEX, TNFRSF4, HYI, DNAH8, PREX2,
BARX2, RAG2, HMGA2, SAMD11, ADAMTSL2, GNB3, CTAGE9, SNORD91A, JUN, GRIP2, ARSD, ACSBG2, DNASE2B, BRDT, SNX7, CDKL4, CYP26B1, GPR39, PRDM8, SLC18A1, LGI3, ADAMTS15, TMIGD1, KCNJ16, IGFL4,
EHD2, RAD21L1, LGALS2, HEPH, SLC6A20, RAET1E, DDX60, HAPLN4, ZNF98, TSPAN5, GALNT9, ZNF676, PDE11A, KCNAB1, AIFM3, TET2, FUT5, ITGA6, CHADL, BCAN, CNGA3, GPR27, ISM2, MYO18B, BNC2,
TICAM2, MAML2, FGF5, INGX, KALRN, DUSP8, GNAQ, NKG7, OR7D2, MEG3, BTNL2, GPR78, NEIL2, CCL22, STAG3L1, CA14, ZNF619, IZUMO2, RAB40AL, CCDC39, RASL10B, APOD, PPEF2, SULF1, KCNJ3,
CCL17, JPH4, FAP, CNGB1, NPY5R, ASB4, BCL11B, KIF1A, ABCA12, CALHM2, PDPN, LGALS14, GLIS1, AVPR1B, MSGN1, C1QL2, LRP1B, SLC22A14, CD200, CBY3, SACK1B, KLRG2, DUSP4, CCIN, ENG,
LHX3, MRC1, PRKG1, CYP2C18, CALHM3, PNLIPRP1, SNORA79, SLC47A2, MIR454, LOXHD1, ZNF534, DEFB124, SULT4A1, NR1I3, TNIK, FGL1, LRRC43, TNS1, GRHL2, OR11G2, METRNL, TG, ENPEP, ADRA1A, SH3BP4,
SNORA48, CA5A, GRIN3B, KRT78, TSPAN6, NRG1, RHOB, BIVM, SLC25A30, FLJ13224, RTP4, GRAP2, JPH3, CDKL2, CPA4, HSPA1A, EPHB6, ABCC3, WNT7B, GNA15, ALK, CDHR1, LRP12, AKAP12, ZFHX4,
SLC24A2, SNORA37, TNFRSF11A, DOK2, ENTPD6, PARD3, STAB2, B3GALT5, GPHN, TPRXL, CDKN1A, GOLGA7B, YES1, ALDH1A1, EIF4E1B, CITED4, SPATA31J1, OSBPL5, ARPP21, RUNX1T1, ITK, RXFP4, SLC25A47, NRP2, CDRT4,
SLC22A1, GH2, FAT1, CXCL16, XKR4, FA2H, MARVELD3, TMEM200A, STEAP2, TTTY14, GFI1B, ANXA2P1, GUCY1B2, RGPD3, ID2B, CLNK, RSAD2, SPP2, SALL4, C12orf42, TMC7, SYNJ2, SNORD4A, CHD1, PDLIM3,
PDLIM4, FBLN2, CD96, AMHR2, ZFP42, IL5, CHRM5, COL11A1, PGBD5, SLITRK3, ASB14, SERPINC1, MYOM3, PRRX1, LHX9, MIR4263, MOGAT1, SERPINE2, SLC19A4P, AGXT, FILIP1L, IGSF11, RBP1, PIGZ, CLRN2,
SLC4A4, PRSS12, GYPA, DNAH5, SNORA15, CEBPD, TRIM55, MMP16, EMX2OS, SYT7, SLC22A25, IFNG, SSTR1, TIGD7, MIR4324, SIGLEC5, TSSK2, SYTL5, PCSK1N, PASD1, EYA4, ADAMTSL1, DLGAP2, PTPRZ1, GATA2,
PRPH, PPL, ITGA2, BMP8A, CAV2, MYH14, DCC, PGCKA1, LFNG, EGR2, CFI, GOLGA6L10, SLC22A5, GUCY1A2, PCDHB12, IL4I1, VASN, RANBP3L, PRICKLE1, TLE1, PLXNA2, TREM1, CPLX1, CHST2, FAM66E,
CCR7, KANK3, RAG1, TLR3, TMPRSS4, CCNJL, CCL3, GPX7, SYCP1, CNGB3, BMPER, FAM171A1, COL5A1, GLB1L3, COL2A1, NPPA, ITGA11, KLHL30, WNT9B, DUOX2, SPINK9, ZNF454, FOS, MYBPC3, KCNN3,
GYS2, ESYT3, CDH7, CD109, FAM110B, CDC42BPB, CTSE, TPO, DBIL5P2, KDR, ADAMTS2, PI16, GLI3, SLC26A7, MIR548D1, CHST3, PAPSS2, PPP1R3C, B4GALNT4, DCN, MMP9, CLU, CDH4, FBLN1, CFH
